Set: CPC014 A549 6H-a-275-10.0
Species: Homo sapiens
Database: Enrichr library LINCS L1000 Chem Pert
Set type: genes differentially expressed after treatment with a drug or compound
Resource: https://clue.io/

Up-regulated or higher (61):
TNFRSF11B, TRIM13, ATP8A1, PPFIBP2, MNAT1, TAF4, JUN, RADX, ATP2A3, HNRNPA3, ITGB6, C5, CDC14A, FTSJ1, TERF1, HBB, ALOX5AP, C2CD5, CNOT8, RTN3, CDH17, CBLL1, CAV2, AKR1C2, PRCP,
PTGDR, NPRL3, C11orf71, PTPN22, ARHGAP33, SOS2, HDC, DLEC1, XPNPEP2, LSM14A, CYP51A1, GABBR2, B9D2, ITGB5, ST8SIA3, EIF3M, LILRB3, PTGES, LOC145678, ARHGAP12, ITGA2B, NAV2, DNAJC6, NPAS1, DNMT3L,
CALM1, NOX1, KBTBD2, PKP3, UBE3C, COTL1, LHX1, GLP2R, IFI44L, CEP72, IL22RA1

Down-regulated or lower (16):
ABHD2 ANAPC5 AQP1 ATP2B2 AURKA BCAT1 BNC2 CDK1 DPY19L2P2 FKBP4 KNOP1 MELK RAI14 RXYLT1 TMCO1 ZNF586
